A549 BARASERTIB 1ΜM 72H
Homo sapiens, Enrichr library Sciplex Drug Perturbation Signatures 2025

Set type: genes differentially expressed after treatment with a drug or compound
Resource: https://jaspar.elixir.no/

Up-regulated or higher (500):
DRAM1, ELL2, MARK3, PNPLA8, CNNM1, NF2, POC1B, CPNE4, SMARCA1, NFAT5, ARHGAP21, SCAMP2, MAP2K3, PREPL, MUC13, NUAK1, CNTNAP3B, KIAA0319L, CTSL, TNFSF15, MYOF, CALU, ZFP36L1, ZMYND8, VPS13C,
CDH17, ARHGAP5, GNPTAB, SETX, PTGES2, PLAUR, AKR1C1, IL1R1, GABPB1, GPCPD1, UBAP2L, TMBIM6, PLEKHA5, RNF145, ERC2, MBNL1, CORO1C, ZNF618, TM7SF3, FGL1, NECTIN2, EFNA5, MZF1, SPAG1, EGR1,
KDM6A, ATAD2B, NTN4, PTPRK, FMNL2, RHPN2, UTRN, GRAMD1B, GOLGA3, PARM1, HMGCS1, PHF20, RAB10, ASAH1, TBCE, SERINC5, ELMO1, PTPRA, SLC25A16, MEF2D, PLOD2, PI4KB, ROCK2, CEBPZOS, UBAP1,
GMCL1, CTSD, MFGE8, MATN2, NR4A1, MYO6, COA1, ENSA, PAQR5, ZSCAN5A, GSTK1, AKT3, CSNK1D, CTSS, LRMDA, SPG11, NTS, HIF1A, C5, ARF4, TANK, VGLL4, TFPI, EEIG1, PSME4,
TIGAR, COL4A3, SOX4, FXYD2, ST8SIA4, EPS8, ABCC2, TMEM156, LMCD1, SMURF1, PROSER2, AKR1B1, SLTM, TMEM41B, ATP1B1, TANC2, NCKAP1, SLFN5, CUEDC1, ZNF254, KIAA0319, MAP1B, LUC7L, IDI1, TMEM9,
YWHAZ, PLPP1, EAPP, TANC1, ERC1, EGFR, ARHGAP26, CLIP2, NR1D2, SPRED2, BCL2L13, EGLN1, TMCC1, LPGAT1, TACC2, FOSL1, STAT3, CHKA, MYADM, LTBP1, BICDL1, FRMD5, VCL, ATP6V0A1, DIPK1A,
SPPL3, BCL2L1, PLEKHG2, MTHFD1L, TBC1D8, UGDH, BAZ2A, WIPF2, DHRS3, OSGIN2, CFAP44, CRK, BAIAP2L1, IP6K2, YWHAG, TP63, FBXL17, TAOK3, MROH1, TSPAN3, ABCC3, CLOCK, FOXN2, ACSL3, PAFAH1B1,
TLE1, LIPH, COL5A2, CHORDC1, PTGS2, ACER2, BMPR1B, RAP1GAP2, RASA2, UBE2H, PLA2G4A, ADAM9, ARL5B, ZFAND3, ORMDL2, CUL3, CAPN2, KDM4C, ELF3, SYTL2, REV3L, GNE, CPA6, AK3, TM4SF20,
PCNX2, JAK1, ARHGAP18, ARL15, VTN, RABAC1, USP36, PATJ, RIN2, HECW1, ZNF331, TMC7, KIAA0232, USP6NL, TNFAIP1, ZMAT4, CNTN1, MGLL, FAM107B, LHFPL2, OSBP2, PHAX, ETFA, WWTR1, TGFBI,
FHIT, NT5C2, SERPINE1, ECE1, GSK3B, MKLN1, LIMA1, STXBP1, ITGAV, PON2, ASAP1, TACC1, CADM2, B4GALT5, TRIP12, EREG, DYNC2I1, SQSTM1, SLC35B4, PRTG, SMYD3, BCAS1, PCDHB16, RTN4, HIP1,
GALNT10, MLXIP, ATP2B1, TIPARP, LPP, THSD7A, COL4A5, TBK1, CD99L2, CFH, NCBP3, NR3C1, PTPRM, NPEPPS, MAML3, ARRB2, CD151, APP, ANKRD44, ACYP2, CPNE8, BMERB1, FEZ2, KCNK6, KANK1,
NBEA, PLEKHH2, CPLANE1, NR4A2, SLPI, TIMP2, SAMD12, LAPTM4B, RCN1, SLC25A21, CP, PIR, BAZ2B, SETBP1, ZSWIM6, TPM4, SMIM14, N4BP2L2, JUP, EPHX1, CCNT1, KTN1, TNFRSF10B, GSR, MAP3K2,
TBCK, DUSP5, ALDH1A1, TGFBR2, HEATR5A, MEGF9, DSCAM, FCGBP, RNF19A, CEP112, CYB5B, NQO2, IER3, NDRG1, VEZT, ALDH3A1, VMP1, SCFD1, SGCD, PROC, ASCC3, SIPA1L3, ANKRD17, PRAG1, PLEKHM1,
PLCB1, FGD6, CD55, NEDD9, SEPTIN9, NINJ1, QRICH1, IRAK2, GDE1, SSH2, C1RL, ABCA1, ATXN2, FHL2, GCC2, DST, EMP1, SREBF2, PLD3, ALCAM, SMOC1, ABTB3, CA12, PCDH9, SFTPA2,
ABCC1, PLCD3, ABLIM1, EIF4G3, CLU, RIOK3, TNFRSF21, ABCC4, WNK1, PFKFB3, HECTD4, ACOT9, GDF15, RALGAPA1, BHLHE40, XPR1, PARD6B, DOCK4, VSIG10, SPECC1, ASPH, SLC7A11, KIFC3, NR5A2, SCAMP5,
TCAF1, DYNC1LI2, TXNRD1, ANKRD28, PERP, GGT1, PCNX4, NCEH1, SLC7A5, CST3, SPAG9, CDR2, PMEPA1, TPD52L1, PDSS2, ANXA4, GLS2, CERT1, PPP3CA, PTGR1, ARHGEF12, TRIO, KDM7A, TRIP11, TMTC2,
BPTF, ATP1A4, ELOVL5, EFR3A, ARSD, S100A4, AGFG1, CDK19, LITAF, CPEB2, CTDSP2, AFF1, SEMA4A, PPM1D, RFX3, MAP4K4, MAP3K8, LMNA, SLC38A2, MEGF8, FN1, ZNF217, HNRNPL, PHF3, MYH9,
PIK3C2A, MYO18A, SREBF1, DSTN, PPFIBP1, ESYT2, DNAH14, CHGB, LRP10, LSAMP, ZBTB20, KMT5B, CHD9, MAP3K1, ALPK2, SEPTIN10, PLXNB2, SLC35F5, C1QTNF6, MIDEAS, LGALS3BP, TESK2, TMEM164, AOPEP, SELENOI,
EXOC6B, TGIF1, HORMAD1, TM2D1, MAP7, ANK3, CDYL, PKD1L2, IGSF1, ITGB5, CEMIP2, C3, MTA3, SERPINB1, OSMR, ATOSA, SYNJ2, NRG1, CYSTM1, AREG, HERC4, TRAM1, PTBP3, NAMPT, BBC3,
PDXK, FRY, CDC42BPA, BICD1, MAPK6, AMIGO2, MDM2, DHCR24, ATXN3, PPP1R12A, RAPH1, GOT2, SYT1, PELI2, CPEB4, ZNF148, CLIP4, GPX2, CFLAR, IGFBP7, ITFG1, NEDD4, CD2AP, PAPPA, SLC23A1

Down-regulated or lower (500):
USP24, RPS2, LARP1, WWC1, WDHD1, TUT4, SPTLC2, GNPDA1, ZNF652, YTHDF2, SETD2, ZNRF3, DHDDS, RPL19, VPS72, CCDC138, PRKCSH, EIF4G2, DHX32, CDK6, ALMS1, SEPTIN6, BRI3BP, PHF20L1, NCOA1,
MORF4L1, INTS1, PHGDH, GLIS3, DTL, MCM8, ZNF146, NIPSNAP1, SRBD1, UBL4A, PDE4D, EZH2, RPS29, UBE2E2, PPP6R3, SEC11A, TMPO, PTK2, HNRNPUL1, MED13L, SPIDR, LMNB1, SND1, KRT81, NUP155,
NSD2, KPNB1, TPX2, RPL15, SNRPA, SCAI, RPLP0, FDPS, EPAS1, CORO2A, HNRNPU, NRCAM, CNTNAP3, ST6GAL2, GALNT15, SAE1, FBXL2, PBX3, NCOA2, SLC38A10, NHSL1, THADA, SNRPB, LONP2, SIPA1L1,
RPS7, MYO19, APTX, MYO1E, RPS18, PDLIM1, COX6A1, EIF4G1, SET, NRF1, TRAP1, DCAF7, CSNK1A1, UBB, PKM, BSG, RBBP4, RPS8, PRR11, BRCA1, KIF13A, PAFAH1B2, FAM193A, PTMS, MORC4,
RPL11, NUP62, FBXO11, CENPE, UGGT1, RBMX, WDR44, MSI2, NUP88, FZR1, IGF1R, YWHAE, DIAPH1, PRIM2, TKT, FLNB, EIF4B, UBA2, SLC25A2, ARHGAP35, AARS1, NANS, GPHN, RBM14-RBM4, CTNNA1,
MYO10, KIF14, TPI1, TUBA1B, SMOX, SAP30BP, SYT17, ANKIB1, CEP192, RPSA, PRRC2B, MMS19, PDPK1, ZMYM2, ANTXR1, CENPI, PRKCI, KIF18B, KATNIP, STRN, RPL29, DENND1A, DIAPH3, FLNA, ADGRG6,
MDN1, CPEB3, MUC5AC, ACTN4, CLASP2, POTEF, FANCD2, CENPK, TIMELESS, FOXK2, NHSL3, TMEM87A, COBL, CLTC, PRPF40A, PSMD12, FBXO17, MARK2, PA2G4, CCT3, RTN3, RPS15, CSE1L, KEAP1, IGSF11,
COX8A, DNA2, HACD3, FAM222B, POLA1, PRRC2C, RPL37A, NPM1, PTMA, FOXK1, POLK, SRPK2, CDKAL1, TUBB, DFFA, TAGLN2, PABPC1, YME1L1, ARID1A, ATRN, SPTBN1, ADNP, NSMCE2, FOXP1, STOX2,
MLPH, MRPS27, TFCP2, HSP90AB1, LOC112694756, RPS21, BAZ1B, KIF4A, ILF3, RBM3, AKAP12, ASH1L, CKAP5, RPL7A, POLA2, LDHA, PRKRIP1, WWP1, KYNU, NCOA3, CSNK2A2, MYO9A, MCU, GPATCH8, TCF7L2,
DYNC1H1, SLF2, FANCA, PKP4, ANKRD11, LGR4, EIF5B, CCT4, CARNMT1, SEL1L, TBC1D5, UHRF2, RPL8, ERGIC1, PDLIM5, LATS1, FTH1, BIRC6, NCKAP5, PDCD4, YWHAB, RILPL1, ACLY, PUM3, CCDC57,
HSPBP1, ELF2, BLM, PDCD11, TPR, NUP107, RPL7, TUFM, RORA, SMC3, KIF3B, SCAF11, RHOBTB1, WWOX, UBE2G1, TTC28, EIF2S3, SERGEF, RAD51B, DLGAP5, MISP, PDE4B, PFN1, DTNB, CENPB,
RALY, MED13, SCAF8, RPS27A, AKAP9, MRPL13, IGF2BP2, NOP58, CSPP1, NEIL3, TLN1, PDIA6, ARHGAP32, RRM1, WAC, QSER1, NUP153, MCM10, MAP3K20, SLMAP, NRIP1, HMGA1, RPS12, TOP2A, MYLK,
IGBP1, DERA, ATXN1, RBL1, HELLS, SMCHD1, WDR20, RPL32, XRCC6, ACAD10, SKA2, IPO7, KANSL1, GTF3C2, CSGALNACT1, PRKCA, TMOD3, VTI1A, PHIP, BBX, KDM5A, CPSF7, TRIM44, ARID1B, CMIP,
PLEC, MAP4, ZFR, UBE3C, NUFIP2, PUM1, ZCCHC8, PDS5A, PRDX1, ATAD2, AP2A2, AGPAT3, TCF12, NAP1L1, NCAPG2, SNRPD2, ENO1, AGAP1, IGFBP3, DCBLD2, FTL, GALK2, GTF2IRD1, MTUS1, RPL13A,
STIP1, PDE10A, GPS2, SIK3, RFWD3, ACTG1, LRIF1, GMPS, LIN9, BUD23, IMMP2L, TTC7A, KLF12, POLR1A, HELZ, CEMIP, MELK, RPLP1, VIM, IQGAP2, TRIM28, SLC35F3, PUM2, SLC4A2, EIF3B,
SMG6, SBF2, CLYBL, NOP56, ATG7, CCDC88A, RPS5, MEIS2, LRBA, ASPM, KDELR1, MAGI3, SHANK2, NFIA, TJP1, AKR1C3, FAF1, HDLBP, NOLC1, RPLP2, ASAP2, PPP4R2, RPS16, RDX, ARHGAP11B,
AHCYL2, PIGU, EIF3A, CAPZB, HSP90AA1, PLEKHA6, METTL8, ADCY9, STK32B, SETD5, DLGAP3, FANCI, GANAB, TRA2A, TBL1X, DTD1, CUX1, RSL1D1, LAMA5, FANCL, RPL28, SLC3A2, ECT2, ATP2A2, BCL7C,
XRCC5, SMAD3, RAI1, BRIP1, PPM1G, CAMKMT, RPL6, CMSS1, PNPT1, PDE8A, STYXL1, PMM2, BRCA2, XPO4, DOCK1, CENPF, DNAJC5, CHD7, KRT18, KRT7, MCM4, SFPQ, PRKD3, HELB, TMSB10,
ADGRA3, TNFRSF1A, CENPP, IQGAP1, RPL38, RFX7, IGF2BP1, WRN, PDIA5, RPS6KA3, STX8, GPRC5A, ORC5, ZCCHC7, KRT8, PRPF8, FBL, ERCC6L2, MGST1, PHTF2, MKI67, NBEAL1, KNTC1, GAPDH, FBXL20,
PRKDC, DBF4B, SLC25A43, TAF15, PARD3, NUCKS1, ZZEF1, LIMCH1, RPL18, GSE1, PHF14, MTCH2, R3HDM1, CEACAM6, SYMPK, HP1BP3, ZNF280D, NOTCH3, CEP128, ZRANB3, SCFD2, DIAPH2, RPS17, ACER3, PLCH1
